Organism: Mus musculus
Source: Enrichr library HDSigDB Mouse 2021
Set type: gene signatures collected for Huntington's disease research
Resource: https://www.hdinhd.org/

Genes (947):
Abcd4, Abhd1, Abi3bp, Ablim3, Abr, Abracl, Acat2, Acot11, Acsl3, Acsl6, Acss2, Acta1, Acvr1c, Adam23, Adam33, Adamts2, Adamts20, Adamtsl2, Adarb1, Adcy2, Adgrd1, Adgrg2, Adra1b, Afap1l1, Afdn,
Agap1, Agmat, Agpat4, Aida, Aifm3, Akap13, Akr1a1, Akt2, Aldh1a3, Aldoc, Alk, Alox12b, Aloxe3, Anapc5, Ankrd13a, Ankrd27, Ankrd33b, Ankrd63, Anln, Ano3, Anxa11, Aox1, Ap1s1, Apln, Arg2,
Arhgap10, Arhgap42, Arhgef10, Arhgef15, Arnt, Arpp19, Arpp21, Arr3, Arsb, Arsi, Asap1, Ascc2, Asl, Aspg, Atad2b, Atf6, Atg16l2, Atp11a, Atp1a1, Atp1a2, Atp1b3, Atp2a2, Atp2a3, Atp2b2, Atp6ap1,
Atp6ap1l, Atraid, Atxn1l, Atxn7, Baalc, Bach2, Bag1, Bag2, Baz2b, Bbx, Bdnf, Bex1, Bex6, Bhlhe41, Bnip5, Bok, Brinp1, C1ql3, C2cd4c, Cables2, Cacna2d3, Cacng3, Calhm5, Calm1, Camk2a,
Camk2n1, Camk4, Camkk2, Cap2, Carhsp1, Carmil1, Cartpt, Casc3, Castor2, Catsperz, Cav2, Cavin3, Cblb, Cbln2, Cbln4, Cbs, Cbx4, Cbx8, Ccbe1, Ccdc3, Cck, Cckbr, Ccn2, Ccng1, Ccsap,
Cd4, Cd6, Cd99l2, Cdh2, Cdh20, Cdhr3, Cdk2ap1rt, Cdkn1a, Cdkn1b, Cep120, Cep135, Cep41, Chchd2l2, Chd2, Chd3, Chd4, Chdh, Chgb, Chmp2a, Chn1, Chn2, Chrm3, Chrna3, Chrnb2, Chsy3,
Chuk, Ciart, Cib2, Cinp, Cited2, Clec11a, Clmp, Cnksr2, Cnnm3, Cntn6, Cog3, Cog8, Col12a1, Col15a1, Col20a1, Cops7b, Coq10a, Cplx2, Cpne5, Cpne9, Cpox, Cracd, Crebbp, Crh, Crhbp,
Crip2, Csdc2, Csnk1d, Ctnnd1, Ctps2, Ctss, Ctxn1, Cux1, Cx3cl1, Cxcl14, Cxxc4, Cys1, Cyth1, Daglb, Dbndd1, Dbp, Dclk1, Dclk2, Ddit4l, Ddn, Ddx25, Ddx5, Dennd1a, Dennd5a, Desi1,
Dgat2l6, Dgka, Dgkb, Dgkz, Dhrs3, Dhx29, Diaph1, Dio2, Diras2, Dis3l, Disp3, Dixdc1, Dlgap1, Dlgap2, Dmkn, Dnah1, Dnah14, Dnah5, Dnajb5, Dnajc21, Dnhd1, Doc2a, Dock9, Dpy19l1, Dpysl3,
Dpysl5, Dusp14, Dusp18, Dusp6, Dusp7, Dzip1, Echdc2, Eef1a1, Efcab14, Efhd2, Efnb2, Efr3b, Egr3, Ehbp1, Eif3b, Eif4e3, Elac1, Elavl3, Elmo2, Eloa, Emilin1, Emilin2, Enc1, Enpp6, Epb41l5,
Epc1, Epha10, Epor, Erbin, Erc2, Erfe, Esrrb, Etfdh, Etnk2, Evc, Evc2, Evi2a, Ezh1, Fads1, Fah, Fam120c, Fam124a, Fam43a, Fam43b, Fam53b, Fam53c, Fam78a, Fam81a, Farp1, Fastkd1,
Fat3, Fbxw7, Fdft1, Fech, Fermt2, Fgf10, Fgf9, Fgfr2, Fgfrl1, Fhl1, Fhl2, Fkbp14, Fkbp1b, Flot1, Fmn1, Fnta, Folh1, Foxo4, Foxp2, Frmpd3, Fscn1, Fst, Fstl4, Ftx, Fundc2,
Fus, Fut2b, Fuz, Fyco1, G6pc3, Gab2, Gabbr2, Gabrd, Gad1, Gadd45a, Gadd45b, Gap43, Gas5, Gask1b, Gbe1, Gcnt4, Gdi1, Gdpd5, Gemin7, Gfra2, Ggact, Gldn, Glra1, Glra2, Glrx,
Glt8d2, Glul, Gnat1, Gng4, Golm1, Golph3l, Gpatch8, Gpd1, Gpd2, Gpr139, Gpr153, Gpr26, Gpr27, Gpr55, Gpr83, Gpr88, Gprasp2, Grid2, Grm4, Gsg1l, Gspt2, Gtf2e1, Gtf3c6, Gucy1a1, H2az2,
Habp4, Hapln4, Hdac1, Hecw2, Herc6, Hey1, Heyl, Hhip, Hipk4, Hjurp, Hjv, Hmgcr, Hmgcs1, Hook2, Hs3st2, Hsd17b7, Hsdl1, Htr2a, Htr6, Htra1, Htt, Iars2, Id2, Ier3, Ifitm2,
Igf1r, Igfbp7, Igfn1, Ighm, Igsf9b, Il17ra, Il33, Ilk, Inf2, Inhba, Inka2, Inppl1, Insig1, Ints7, Ip6k1, Ipcef1, Irak1, Itpka, Itpr1, Izumo4, Jcad, Josd1, Kalrn, Kash5, Kcna1,
Kcna6, Kcnab3, Kcnb1, Kcnc1, Kcnc3, Kcnf1, Kcnh1, Kcnh5, Kcnh7, Kcnip2, Kcnip3, Kcnj10, Kcnj12, Kcnj9, Kcnq5, Kcns2, Kctd1, Kctd15, Kctd16, Kctd6, Kdr, Khdc4, Khdrbs3, Kif17, Kif22,
Kif5b, Klf10, Klf6, Klhdc10, Klhdc7a, Krtcap3, L3mbtl1, Lag3, Lama2, Lamp5, Large1, Ldha, Ldhb, Ldlr, Lemd1, Lepr, Lgals8, Lgi2, Lgi4, Lgr6, Limk2, Lingo1, Lipg, Lonrf1, Lox,
Loxl2, Lratd1, Lrch3, Lrrc26, Lrrc32, Lrrn3, Lynx1, Macir, Macrod1, Maf, Magix, Malat1, Map3k14, Map4k4, Map6d1, Mapk12, Mapk3, Mapk4, Mapkbp1, Marchf1, Marchf2, Marchf8, Marcks, Mas1, Masp1,
Max, Mcam, Mchr1, Mcu, Mdfic2, Mdn1, Me1, Mecp2, Med13l, Medag, Megf11, Mei1, Meis1, Met, Metrnl, Mfge8, Mfsd11, Mical2, Mid1, Mid2, Mindy1, Mir100hg, Mmp15, Mmp17, Mob3b,
Morn4, Moxd1, Mrgpre, Mrm1, Msln, Mslnl, Mtrf1l, Mtss2, Mturn, Mtus1, Mvb12b, Mvd, Mxra7, Mybpc3, Myh7, Myl4, Myl6b, Mylk3, Myo1h, Myo5c, Myod1, Naa16, Nagk, Nanos1, Napa,
Naprt, Narf, Nat8l, Nbl1, Ncan, Ndufaf7, Necab3, Nefl, Nefm, Nelfb, Nell1, Neu2, Neurl1b, Nfil3, Ngef, Ngfr, Niban3, Nicn1, Nipal3, Nlk, Nol4, Nol4l, Nos1ap, Nppc, Npr2,
Npr3, Nptx2, Nptxr, Npy, Nr1d2, Nr3c2, Nrbp2, Nrcam, Nrep, Nrn1, Nrn1l, Ntrk3, Nudcd3, Nudt18, Nudt4, Nudt5, Nupr1, Nwd1, Obscn, Oga, Olfm1, Olfml2b, Onecut2, Oprd1, Oprk1,
Otof, Otop2, Otud7b, Ovol2, P2rx6, Padi2, Paf1, Pak1, Pak2, Pak5, Paqr9, Parp12, Parp4, Pcdh10, Pcdhac1, Pcdhgb6, Pcdhgc5, Pcsk1, Pcsk2, Pcsk9, Pcyt1b, Pde5a, Pde7b, Pde8b, Pdgfc,
Pdp1, Pdzd2, Pdzrn3, Penk, Pex5l, Pfpl, Pi4ka, Piezo2, Pik3cd, Pip5k1b, Pkd1l3, Pkp1, Pla2g5, Plb1, Plcg1, Plcxd2, Pld5, Plekha2, Plekho2, Plk5, Plxna3, Plxna4, Plxnb3, Pmepa1, Pmp22,
Pnck, Pnma3, Pofut1, Pogz, Polq, Polr1b, Polr2a, Postn, Pou6f2, Ppef1, Ppfia1, Ppme1, Ppp1ca, Ppp1r14c, Ppp1r1a, Ppp1r1b, Ppp1r3c, Ppp2r3a, Ppp4r4, Ppp6r3, Pradc1, Prdm8, Prickle3, Prim1, Prkar1b,
Prkca, Prkcb, Prkce, Prkd1, Prmt8, Proser2, Prpsap1, Prss23, Prune2, Psat1, Psd2, Psmd11, Psme1, Pstpip1, Ptch2, Pter, Ptgis, Ptpdc1, Ptprg, Ptprt, Ptprz1, Qdpr, R3hdm1, Rab2b, Rab40b,
Rab4a, Rab6b, Rad54l2, Ralbp1, Ralgps1, Ranbp10, Ranbp17, Rasa4, Rasd1, Rasd2, Rasgef1b, Rasgef1c, Rasgrf2, Rasgrp1, Rasl11b, Rbm20, Rbm3, Rbm33, Rbmxl1, Rbp4, Rcbtb2, Rfc5, Rflnb, Rgl1, Rgl3,
Rgs20, Rgs22, Rgs4, Rgs7, Rgs8, Rgsl1, Rimbp2, Rimklb, Rims1, Rin1, Riok1, Rit2, Rnasel, Rnf168, Rnf8, Rph3a, Rpl3, Rprm, Rsbn1l, Rspo2, Rspo3, Rtn1, Rtn4rl1, Rubcnl, Rufy1,
Ryr1, S1pr3, Sall2, Samd14, Saraf, Satb1, Sbf2, Sbno1, Scg2, Scg5, Scn3b, Scn4b, Scnn1a, Scube1, Sebox, Sec14l5, Selplg, Sema3f, Sema4a, Sema5a, Sema5b, Sema7a, Septin11, Septin5, Serinc2,
Sertm1, Sfmbt2, Sgsh, Sh3bgrl2, Sh3rf3, Siae, Sipa1l1, Sirpa, Slc13a5, Slc16a6, Slc16a8, Slc17a7, Slc1a2, Slc1a6, Slc23a3, Slc24a2, Slc25a27, Slc27a3, Slc28a1, Slc30a3, Slc38a3, Slc39a10, Slc44a2, Slc45a3, Slc49a4,
Slc4a11, Slc4a4, Slc6a15, Slc7a4, Slc9a5, Slco2a1, Slit2, Slitrk1, Slitrk5, Smad7, Smarcb1, Smoc1, Smurf1, Snai3, Snap25, Snrnp48, Sntb2, Snx25, Sorbs2, Sorcs3, Sord, Sort1, Sowahb, Sox11, Sparcl1,
Spcs3, Sphk1, Spo11, Sptb, Srrm2, Srrm4, Srsf11, Srsf2, Srsf6, Ss18, Sstr2, St3gal5, St8sia2, Stac2, Stard4, Stard8, Stil, Stimate, Strip2, Sun1, Susd2, Suv39h1, Sv2c, Sync, Syndig1,
Syne1, Synpo, Syt12, Syt13, Syt7, Tafa1, Tamalin, Taok3, Tbc1d2, Tbc1d31, Tbc1d8, Tbc1d9b, Tbcd, Tbkbp1, Tcap, Tceal1, Tceal3, Tceal5, Tcerg1, Tcf12, Tcf19, Tctn3, Tdg, Tead4, Tef,
Tenm3, Tenm4, Tesc, Tfr2, Tgs1, Them6, Timcc, Tlcd4, Tmc3, Tmcc2, Tmcc3, Tmem117, Tmem121b, Tmem128, Tmem131l, Tmem132c, Tmem14a, Tmem192, Tmem231, Tmem37, Tmem43, Tmem50a, Tmem74b, Tmem91, Tmem97,
Tmod1, Tmod3, Tmtc1, Tnn, Tnnc1, Tns4, Tor1b, Tpbg, Tph2, Tpm1, Tppp, Tpt1, Trak2, Trim37, Triqk, Trnau1ap, Trpc4, Trpc6, Trpv2, Tsnax, Tspan11, Tspan33, Tspan5, Tspyl5, Ttc17,
Ttl, Ttll11, Ttyh1, Tuba4a, Tuba8, Twnk, Txndc11, Txnrd1, Tyro3, Ube2ql1, Ube4b, Ubtf, Uevld, Umps, Upp2, Usp11, Usp48, Vamp1, Vdr, Vip, Vipas39, Vps35l, Vsig2, Vti1b, Vwa5b1,
Vwa8, Vxn, Wnt10a, Wnt10b, Wnt7b, Wwc1, Xpo5, Yaf2, Ywhah, Zbed3, Zbtb1, Zbtb18, Zbtb42, Zbtb46, Zcchc8, Zdhhc22, Zfand2a, Zfhx4, Zfp90, Zfpm2, Zmpste24, Zmynd11

Set: Genes Changed In The Cortex Of zQ175 Neo- Mice Vs WT GSE123657
Study: GSE123657
